Organism: Homo sapiens
Source: DSigDB
Evidence: expression signature from Connectivity Map microarrays

Down in HL60 cells (44):
SLC2A14, IL1B, PLIN2, NDRG1, TRIB2, PLEKHO1, FCGR2B, SLC2A5, TCF7L2, KDM3A, ATF3, TBC1D30, SLC6A10P, RGS16, CXCL8, PLEK, BHLHE40, PPFIBP1, ENO2, SLC2A3, PTGS2, PLOD2, RGS13, FBXO16, BNIP3,
ADM, HILPDA, PFKFB3, EGR2, HCAR3, ZNF395, EGR1, SLC6A8, ZFP36L1, PHLDA1, PHACTR1, TMEM45A, P4HA1, HK2, RGS2, ICAM1, CCL2, PTGER4, CD83

Up in HL60 cells (63):
- ISG20 (interferon stimulated exonuclease gene 20)
- TLR2 (toll like receptor 2)
- H1-3 (H1.3 linker histone, cluster member)
- CCNA1 (cyclin A1)
- TPST1 (tyrosylprotein sulfotransferase 1)
- CCL20 (C-C motif chemokine ligand 20)
- CEBPD (CCAAT enhancer binding protein delta)
- IL1R1 (interleukin 1 receptor type 1)
- MT1E (metallothionein 1E)
- IRAK3 (interleukin 1 receptor associated kinase 3)
- MT1H (metallothionein 1H)
- MT1G (metallothionein 1G)
- FGR (FGR proto-oncogene, Src family tyrosine kinase)
- CD163 (CD163 molecule)
- CRISPLD2 (cysteine rich secretory protein LCCL domain containing 2)
- IL24 (interleukin 24)
- FKBP5 (FKBP prolyl isomerase 5)
- LPL (lipoprotein lipase)
- RHOH (ras homolog family member H)
- MT1F (metallothionein 1F)
- TSC22D3 (TSC22 domain family member 3)
- TMEM39A (transmembrane protein 39A)
- MT1P3 (metallothionein 1 pseudogene 3)
- GNLY (granulysin)
- IL13RA1 (interleukin 13 receptor subunit alpha 1)
- IL1R2 (interleukin 1 receptor type 2)
- RHOB (ras homolog family member B)
- TMT1A (thiol methyltransferase 1A)
- SLAMF1 (signaling lymphocytic activation molecule family member 1)
- KLF9 (KLF transcription factor 9)
- SAP30 (Sin3A associated protein 30)
- VNN1 (vanin 1)
- ZFP36L2 (ZFP36 like 2 zinc finger CCCH-type)
- SPTLC2 (serine palmitoyltransferase long chain base subunit 2)
- PSTPIP2 (proline-serine-threonine phosphatase interacting protein 2)
- MAFB (MAF bZIP transcription factor B)
- SDC2 (syndecan 2)
- ZBTB16 (zinc finger and BTB domain containing 16)
- VSIG4 (V-set and immunoglobulin domain containing 4)
- CSGALNACT1 (chondroitin sulfate N-acetylgalactosaminyltransferase 1)
- PRKAR2B (protein kinase cAMP-dependent type II regulatory subunit beta)
- FLT3 (fms related receptor tyrosine kinase 3)
- CPM (carboxypeptidase M)
- FPR1 (formyl peptide receptor 1)
- ACSL1 (acyl-CoA synthetase long chain family member 1)
- KANK1 (KN motif and ankyrin repeat domains 1)
- RCAN1 (regulator of calcineurin 1)
- ADORA3 (adenosine A3 receptor)
- SLC16A10 (solute carrier family 16 member 10)
- MT1HL1 (metallothionein 1H like 1)
- IRS2 (insulin receptor substrate 2)
- AREG (amphiregulin)
- CPD (carboxypeptidase D)
- DUSP1 (dual specificity phosphatase 1)
- DKK2 (dickkopf Wnt signaling pathway inhibitor 2)
- MT2A (metallothionein 2A)
- THBS1 (thrombospondin 1)
- MT1X (metallothionein 1X)
- PER1 (period circadian regulator 1)
- FOXN2 (forkhead box N2)
- OLAH (oleoyl-ACP hydrolase)
- BIN1 (bridging integrator 1)
- SAMSN1 (SAM domain, SH3 domain and nuclear localization signals 1)

Up in MCF7 cells (4):
- MAFF (MAF bZIP transcription factor F)
- MYBL1 (MYB proto-oncogene like 1)
- EGR3 (early growth response 3)
- JAK2 (Janus kinase 2)

Up in PC3 cells (1):
TRMT2B

Compound: etynodiol
